Organism: Rattus norvegicus
Source: Enrichr library TG GATES 2020
Set type: genes differentially expressed in rat or human cells and tissues after a compound
Resource: https://toxico.nibiohn.go.jp/english/

Genes (723):
Abca1, Abcc4, Abce1, Abcf2, Abhd2, Abhd5, Abtb1, Acacb, Acat2, Acly, Aco2, Acsl3, Acsm5, Acss2, Actn1, Adamts7, Adgre1, Adgrg6, Adipor2, Adora2b, Adpgk, Afg1l, Ahsp, Aimp2, Akr1b15,
Akr7a3, Alad, Aldoa, ALDR5, Angptl2, Ankh, Anp32a, Apex1, Api5, Apol7a, Aqp8, Arhgap5, Arhgef19, Arhgef3, Arid4a, Arl4d, Armcx3, Arsa, Asf1a, Asl, Asns, Atad3a, Atg10, Atoh8, Atp1b1,
Atp8a1, Atp8b1, Atr, Atrn, Atrx, Atxn1l, Atxn7l1, Avpr1a, Bag2, Bcar1, Bcl2l11, Bcs1l, Bhlhe40, Bmf, Bnip3, Bop1, Btbd2, Bud23, Bysl, Bzw2, C10h17orf58, C1h19orf12, C2cd2l, C5h1orf210, C8h11orf65,
Ca14, Cant1, Capn5, Card10, Carhsp1, Cav2, Cavin2, Cavin3, Ccdc149, Ccdc86, Ccdc92, Ccl9, Ccnd1, Ccnd2, Ccng1, Cct8, Cd38, Cd82, Cdc42ep1, Cdc50b, Cdip1, Cdk14, Cdkl5, Cdkn1a, Cebpz,
Cemip, Cenpn, CGCT, Cgn, Cgrrf1, Chpt1, Cks2, Cldn10, Clec10a, Clpb, Cmip, Cndp1, Cnot6, Coq10a, Coq8a, Coro6, Crebbp, Creg1, Creld2, Cryl1, Crym, Csrp1, Ctps1, Ctsl, Cxcl1,
Cxcl12, Cyfip2, Cyp26a1, Cyp26b1, Cyp51, Dbp, Ddx21, Ddx39a, Ddx60, Dgcr8, Dhdds, Dhrs3, Dhx30, Dhx58, Dimt1, Dkc1, Dnajc2, Dnase1l3, Dnm1l, Dph5, Dpm1, Dpy19l3, Drgx, Dtx3l, Dus4l,
Dyrk2, Echdc1, Eef1akmt2, Eef1e1, Eepd1, Eif1a, Eif2b3, Eif4ebp1, Eif4ebp3, Elmo3, Emc6, Emc9, Emcn, Entpd5, Eny2, Epb41, Epcam, Ephx1, Erg28, Ermp1, Exosc2, Exosc5, Extl1, Fabp12, Fabp2,
Fabp7, Fads1, Fads2, Fam149a, Fam151b, Fam167b, Fam180a, Fam20b, Fam89a, Farsb, Fasn, Fastkd2, Fbxo33, Fchsd2, Fcmr, Fdft1, Fdps, Fgfr2, Fgr, Flot1, Fmo3, Fndc4, Foxo3, Foxp1, Fpgs,
Ftsj3, Gadd45a, Gar1, Gars1, Gart, Gas6, Gbp7, Gck, Gclc, Ghitm, Gimap4, Gldc, Glrx2, Gls, Glyatl2, Gmps, Gnai3, Gnat1, Gne, Golim4, Golm1, Got1, Gpat4, Gpatch8, Gpcpd1,
Gpd1l, Gpr108, Gprasp2, Gprasp3, Gprc5c, Grtp1, Gsdmd, Gsr, Gss, Gsta3, Gstm3, Gstm4, Gstp1, Gtf2h1, Gucd1, Gucy1b2, Gzma, H6pd, Hacd3, Hagh, Hccs, Hdhd3, Heatr1, Heatr3, Helz2,
Herc3, Hes6, Hmgcs1, Hnrnpdl, Hnrnpm, Hpgds, Hs2st1, Hsd17b2, Hsd17b7, Hsd3b7, Htatip2, Iars1, Id1, Id2, Idi1, Ier3, Ifi35, Ifrd2, Ift46, Igfals, Igfbp1, Igsf10, Ikbip, Il15, Il7,
Impdh2, Insig1, Ints2, Ipo4, Ipo5, Ipo7, Irak1bp1, Irf2, Isg15, Islr, Itpr1, Jmjd1c, Jun, Kat2b, Kat6a, Kcnk5, Kdr, Khdrbs3, Kif21a, Klf12, Klhl2, Klhl23, Klhl24, Klhl25, Kmt2e,
Krt79, L3mbtl2, Ldlr, Lenep, Lepr, Lgals2, Lgalsl, Lhfpl2, Lig3, Lims2, Lin7a, Lix1l, LOC100366216, LOC100909491, LOC100910558, LOC100910973, LOC100911038, LOC100912002, LOC100912602, LOC102547700, LOC102550246, LOC102553917, LOC102555377, LOC500013, LOC501038,
LOC684841, Lpgat1, Lpp, Lrat, Lrp5, Lrrc32, Lss, Ltv1, Ly86, Lyrm9, Lysmd2, Lyst, Maf1, Mafb, Maged1, Manba, Map3k12, Map6d1, Mcm8, Mcrip2, Mdh1, Mdn1, Me1, Mecom, Med13,
Mest, Metrnl, Mettl15, Mex3d, Mga, Mgam, Mgat4b, Mia3, Micu2, Minpp1, Mknk2, Mmp15, Mmp16, Mospd3, Mrpl12, Mrpl47, Mrpl49, Mrps2, Mrto4, Msmo1, E2f2, Mt2, Mtap, Mturn, Mtx3,
Mvd, Mvk, Mx1, Mx2, Mybbp1a, Myo1b, Naa10, Naa20, Nacc2, Naga, Nap1l1, Nat8, Ndc1, Ndst1, Ndufaf4, Nectin2, Nefl, Negr1, Nek6, Nfat5, Nfe2, Nherf1, Nif3l1, Nkiras1, Nnmt,
Noc2l, Noct, Nol12, Nol6, Nol9, Nolc1, Nop16, Nop2, Nop56, Nop58, Nostrin, Nprl2, Nqo1, Nr0b2, Nr1d1, Nr1d2, Nr3c1, Nrep, Nrg1, Nrip1, Nsdhl, Nt5e, Ntng1, Nudt4, Oaf,
Oard1, Ociad2, Ocln, Odc1, Onecut2, Oplah, Orc5, Otud1, Otud6b, P2rx7, P2ry1, Pa2g4, Pabpc1l2a, Pafah1b3, Pak1ip1, Palmd, Paqr7, Parp14, Parp9, Pcbp2, Pcsk9, Pdcd11, Pdcd4, Pdp2, Pelo,
Per2, Pgrmc2, Phgdh, Phtf1, Pkp4, Pla2g12a, Pla2g4a, Plekhb1, Plxna2, Plxnb2, Pmvk, Pno1, Pnpla8, Polr1a, Polr3g, Ppara, Ppcs, Ppil3, Ppm1k, Ppm1l, Ppp1r12a, Ppp1r15b, Ppp1r27, Ppp1r3b, Ppp2r2b,
Ppp2r3a, Prelid2, Prelid3b, Prim2, Prkag2, Prkcb, Prkcz, Prmt3, Prmt5, Prmt7, Procr, Prr12, Prr5, Prss36, PRSS43, Prune2, Prxl2c, Psat1, Psma7, Psmb9, Psmd14, Psph, Ptprf, Pycard, Qrsl1,
R3hdm2, Rab5if, Rabgap1, Rangrf, Rarres1, Rasd2, Rbfa, Rbm19, Rbms3, Rcan1, Rcc2, Reps2, Retreg1, Rgs17, Rig1, Rnasel, Rnd3, Rnf138, Rnf141, Rnf151, Rnf39, Rnls, Robo2, Rpf2, Rpp21,
Rpp38, RPS4L, Rrp1, Rrp12, Rrp15, Rsf1, RT1-S3, Rtp4, Rwdd3, Sc5d, Scly, Scrn1, Sdad1, Sec14l2, Sec22a, Sectm1b, Sema6a, Senp7, Serpinh1, Setd5, Sfxn5, Sgf29, Sgpl1, Shank2, Shld2,
Slc10a2, Slc12a2, Slc13a3, Slc16a10, Slc17a3, Rfc1, Slc19a2, Slc22a23, Slc25a15, Slc25a23, Slc25a51l1, Slc29a1, Slc2a5, Slc30a1, Slc35b2, Slc35d2, Slc35e3, Slc38a2, Slc39a6, Slc3a2, Slc41a3, Slc44a1, Slc44a4, Slc4a7, Slc6a9,
Slc7a1, Slc9a6, Slc9a9, Slco2a1, Slfn5, Smg5, Smim1, Smim11, Smim22, Snx24, Sorl1, Sowahb, Sox4, Sox6, Spry2, Sptbn2, Sqle, Srxn1, Ssbp3, St3gal1, St8sia3, Stac3, Stard4, Stat1, Stat3,
Stau2, Stt3a, Sun2, Syn1, Sys1, Tab3, Tars3, Tbc1d31, Tbc1d7, Tbc1d8, Tbce, Tbl3, Tbrg4, Tcea3, Tceal1, Tcf7l2, Tcp1, Tent5a, Tent5c, Tet2, Tfpi, Tgm2, Them4, Thg1l, Thoc2,
Thop1, Thrb, Thrsp, Timm10b, Timm17a, Timm8a1, Timm9, Timp3, Tiparp, Tle1, Tlk1, Tma16, Tmcc3, Tmed3, Tmem106b, Tmem135, Tmem147, Tmem161b, Tmem17, Tmem41a, Tmem62, Tnfrsf1a, Tnfrsf21, Tob2, Togaram1,
Tom1l2, Tomm20, Tomm5, Tomt, Tp53bp1, Tp53i13, Tppp, Traf6, TRIM34B, Trim37, Trim8, Trmt1, Trmt10a, Trmt6, Trub1, Tsr1, Ttc27, Ttc28, Ttc8, Tubb3, Tulp3, Txnrd1, Tyk2, Ube2g2, Ube2h,
Ube2k, Ugdh, Ugt2b34, Umps, Uri1, Usp14, Usp18, Usp39, Usp8, Veph1, Vipas39, Vldlr, Vopp1, Wasf1, Wdr12, Wdr3, Wdr41, Wdr46, Xpot, Yars1, Yipf2, Zbtb24, Zfand2a, Zfas1, Zfhx3,
Zfp266, Zfp292, Zfp322a, Zfp385a, Zfp420, Zfp426, Zfp467, Zfp496, Zfp592, Zfp800, Zfp81, Zfp830, Zfx, Zfyve21, ZMIZ1OS1, Zmym4, Zmynd11, Znf846, Znrd2, Znrf1, Znrf2, Zpr1, Zswim7

Set: 9hr diethyl maleate
